Gene list: CRCGN008_HEPG2_24H:H24
Species: Homo sapiens
Database: Harmonizome dataset Carcinogenome Chemical Perturbation Carcinogenicity Signatures
Description: (2's,6r,7r,z)-7-hydroxy-3',6,7,14-tetramethyl-2,9-dioxa-14-azaspiro[bicyclo[9.5.1]heptadec[11]ene-4,2'-oxirane]-3,8,17-trione 0.62 um perturbation at 24 h in HEPG2 (Carcinogenome)
Set type: small molecule perturbation
Association: gene-small molecule perturbation associations by differential expression of gene following small molecule perturbation
Measurement: gene expression by L1000 assay

Increased expression (1000):
TRAPPC6A, GJC2, CCDC70, NKX6-1, POMT2, CYTH3, USP19, STRA6, RUSC2, HERC3, HERC6, RELB, NFKB2, CHERP, FOS, IL11, FCHO1, INPP4B, STAMBP, RNASE12, LCN2, AQP7, PIH1D1, GRK1, POLD4,
EDN1, IL4R, KCNK1, CTF1, TMEM101, CABP5, DFFB, TAF1, AGRP, SEMA7A, ROM1, GPR45, MMP2, PARP1, TICAM1, NUP133, HLA-DMA, EVC, PTPN6, AGPAT4, FOXO4, CBR1, CBR3, TCF15, LOXL1,
CD37, SNAI1, EPHB2, P4HTM, ETV1, PTGS2, GRIN2D, CRYGA, MCOLN1, PLP2, OXCT1, OXCT2, ADAMTSL4, CXCL2, ANKRD10, TGFB3, EML3, CACNA1B, PAX8, CCL2, GFOD1, TERT, EMC10, MUC1, BTK,
NXPH4, DUX4, ADGRE5, GPR162, NR3C1, MLLT11, ABCC5, DNM1, COL4A1, HABP2, ZCWPW1, DPF1, GMEB1, BLMH, E2F2, CCIN, GNAI1, SLC25A13, TRIM66, KIT, PRRG2, ITFG1, SCYL3, S1PR2, CDK6,
HAPLN2, PRKCD, PRKCG, KCNAB3, PHKA1, OVOL3, RPL39L, TBX4, C2CD2, YTHDF1, ST3GAL5, ADPRH, GTF2E2, ASIC4, SLC22A1, KCND1, FOXC2, RCVRN, BZW2, SATB1, CAPN1, FKBP6, PCDHGA9, SQOR, MINDY1,
GET1, TRAPPC14, CLBA1, CPLANE2, SLC66A3, STAT2, TRAK2, CCDC9, FOXN1, SHOX, EHMT1, KCNV2, TFAP4, HTR1D, HOXC5, CCNL2, TBKBP1, MAP6D1, HR, ABCG4, BCL2L10, CDKN1C, ZBTB44, SPI1, ADAM30,
GIPR, ITGB8, CHRNA6, SLC2A11, DDX60, ACR, KCNJ6, HOXA10, SCN1B, DDX10, ADM2, MTA1, IL36A, NPHP4, CLCN1, WDR25, PRDM8, CASP2, TRIM46, ARVCF, ELAVL3, ZNF574, FOXL1, MORN1, RAB11FIP2,
KCNA10, CPM, DHX29, INPP5J, GCGR, TRANK1, GPR132, APLP1, TMC7, DCAF4, ZNF506, TOM1L2, CACNA1E, CEACAM4, GHR, CHRND, TNRC6B, CASS4, SPATA6L, PDE1B, KDM5A, FKRP, DUSP21, SCTR, CDKN2B,
FAM110D, PEX11A, ZBTB7C, DDX4, TIMP2, GABRA1, MLH3, TRPV4, UCP3, KCNH4, CYP2A13, ACTL7B, DNAH17, SZT2, OR1D2, GPR31, NTN3, CYTH1, ABCB8, CT55, ADGRF1, CETN1, ASIC3, FRS3, KCNC1,
UGT8, SEMA6C, CIC, PILRB, SAMD9, CAPN10, SH2B2, GLI1, GJA3, GRB14, CEP104, CSF3R, FGF16, OAS2, CEND1, FOXE1, SLC49A3, HLA-DRA, BMP1, GRM1, TSC22D4, BACE2, WFDC2, RDH16, POLR2I,
MROH7, CRTC1, CASR, PTGES, LOC107985101, WDR4, ITGB3, FOXH1, HS3ST3B1, S1PR5, SIPA1, ECE1, RARG, OSBPL7, PICK1, PRR15L, BMP8A, CNTN2, AGPAT3, CDX4, KCNAB1, JADE2, GABRA6, RASA3, BMP6,
SLC16A7, DENND2D, CCDC177, ZNF154, SLC1A6, PDE11A, VWA7, TEX13B, FCN2, CLTCL1, CDKN2A, RAX, CABP2, GNG13, TNFRSF10D, ANKRD2, PORCN, GPR25, COL4A2, ADAMTSL2, TUBA8, EVX1, ACTL7A, ANKRD34C, APOBEC3F,
NEURL1, MICALL1, PDZD7, AANAT, ZNF671, NPFFR1, MBNL2, EFNA2, TFEB, TTLL3, PGAM2, KMO, UNC5C, CATSPER2, NDOR1, SLC18A1, COL6A1, ELL, TMEM223, LIPE, CNOT3, ABCB6, DKKL1, NSD1, CCDC134,
CCP110, OR7C1, GRM4, THBS4, COL5A1, MYOG, FOXC1, TESK1, TLR3, SHCBP1L, FFAR1, ADAMTS7, SNAPC2, ANKS1B, UNC93B1, LHX1, OXSR1, SPTLC2, BMP3, IKZF4, SBF1, TNFSF8, AGAP2, LPAR2, PDE7B,
SEL1L3, RNASEL, CETP, RGS18, CD180, ZFR2, MPP2, NKX2-8, LYN, LMO1, NPY4R2, PRKCE, FFAR2, CRX, SLC38A12, ALX4, CDH6, TIAM1, LOC124906280, GRAMD1C, RBMXL2, NMU, RTEL1, NKX2-5, KCNA2,
KCNC4, PFKL, SLC5A2, SGCA, CNGA1, DCAF15, RUNX1, DRD1, TMEM156, SIK3, BACE1, PKDREJ, FAABTP, ANO10, POU2F2, ZNF646, TLE6, BEGAIN, SLCO1B3, CELF3, DENND3, SCRT1, GLI2, SLC22A13, PCDHA10,
FUT5, MAPRE3, REEP2, RBM41, KIAA0040, ADAM20, DDO, EGF, TMEM151B, FNDC8, PSORS1C1, ZNF510, SORBS3, COL13A1, TULP1, TRIM11, NEUROG3, ELMO1, PDCD1, AQP6, SLC2A6, FEV, CYP2R1, ZBTB7B, GPRC5B,
PITX3, IQSEC2, PLPP6, CFAP73, TMEM212, TRPC7, RASAL1, ZNF592, ARHGDIG, NIPAL3, DYNLT3, C1QTNF3, KDM6B, LYST, MATN4, APBB1, FBXO24, KCNG2, LIG4, MYT1L, DMPK, DNAAF11, PLIN1, GNAZ, CAMK2B,
A4GALT, PKNOX1, KCNQ4, CFAP410, AMN, ZNF225, APOL5, PDE9A, PELI2, COL11A2, CASP10, PIWIL2, H2BC12, SAMD4B, GRIN2C, SLC12A9, HHAT, KRT83, LOC100652777, PADI1, FOXE3, GRK4, PLEC, FAAP20, LINC02210-CRHR1,
FUZ, GRIP2, INPPL1, HOXA11, ARHGAP33, IFIT1, PCDHB1, MC3R, SPAG7, COLEC10, POLM, MAPK4, UCN, SLC34A1, LRRC3, TPSD1, DUSP28, DPF3, KLK15, PRKAG2, ETV7, PDIA2, PAPPA, CRYGB, NCR1,
ZIC4, ARHGEF1, PNMA3, PCDHGA11, IGF1, LIMD2, POM121L2, GRB10, GPC1, CTRL, HLCS, COL14A1, PFKFB4, HRH2, INSIG1, CSK, TNFRSF13B, TMEM260, ARR3, BRF1, YIF1B, PGK2, SDK2, CD79B, TRPM2,
ZPBP, KRTAP5-3, TCP11, FAT4, TRPV5, RUNX2, SSTR1, ADGRD2, ADGRB1, TET3, HCN2, DTNB, SOX30, HLA-DMB, GRM3, AKAP8L, PLEKHA4, CHST8, GPATCH3, SOCS4, GHSR, KCNJ15, KIAA0513, DRD4, GNAT1,
SYK, MZF1, RPA4, MTNR1B, PTPN21, COL4A4, ZNF180, ZNG1A, OBSCN, TREH, LPAR1, NFATC1, PHAF1, LSR, HSFX2, ALX3, ZNF280B, SEC14L4, EML1, CSGALNACT1, RNF122, EXTL3, ZNF536, ST18, SLC4A5,
FFAR3, BTG2, ADARB1, LRCH1, ADAM29, PLGLB2, LYRM1, PRM2, FANCC, LIM2, SOX2, SNAPC1, TEF, MYL7, DOK3, BRSK2, HMGA1, KCNJ12, RRP1B, NRTN, FAM76A, ANO1, DYRK1B, PRKACG, MYOM1,
MAPK12, PPARD, FIS1, SLC25A14, ELF4, GPR135, LRFN3, EPB41L4A, SSTR4, RAB40C, OR5I1, FGF17, ACSBG2, PLEKHH3, CFP, PLXNB1, NFKBIB, ZNF35, TGFB1, GDF2, CPLX2, SCN3A, TFAP2B, ODF1, CAPN11,
RAPGEF3, NADK, PCSK2, CHMP6, CEP41, KIF5C, TNP1, MX1, RC3H2, COLQ, ZNF783, NPHS1, TCEANC2, TAS2R13, CILP, HTR6, KCNA4, PRND, FOXD3, SLC12A5, LRRTM2, RAC2, CLEC4M, PAX5, SLC28A3,
SH3TC2, PLA2R1, PFKFB1, ART4, TNFAIP2, TRHR, WDR62, CASQ2, POU6F1, ADRB1, ANKH, PCDHGA10, PDE4A, EIF4G3, ZNF324B, RFX1, MAGIX, CACNG2, PPP1R1A, LHB, ACVR2B, CLMN, MYRF, TRIM5, LOXL2,
VPS35L, MPIG6B, MPL, ARHGAP4, MOGAT3, CPLX3, SLC6A7, LTBP4, RXFP3, SCN4A, SKIC2, PPIL2, DMRT1, PDLIM7, WDTC1, HDAC11, YJU2B, CLCN4, SPAM1, MAGI2, ST8SIA5, PRUNE1, DNAJB2, LGI2, BMPR1B,
CCNA1, VPS28, FETUB, BBS7, TUBB4A, CHRNE, SNAP25, CDKL2, DMTF1, ALG12, PTP4A3, SLC13A2, TREML2, AMHR2, VRTN, TUT1, BPHL, LRRC17, RSPH6A, RANBP17, RDH8, WNT2B, TLL2, IFI6, PARD6B,
PLCH2, IFNW1, OR7C2, ALDH3A1, IRF5, DGKG, TBX6, ULK1, ATXN3L, NDST3, LPA, MEF2B, ZBTB20, ZC2HC1C, SOCS2, DGCR2, ZNF335, HIP1, CACNA1C, JPH2, NT5M, GOLGA6B, CXCR4, ARAP3, ENTHD1,
OMD, VILL, HSPG2, OSMR, PF4V1, ISG15, OR3A2, IRGC, ADAP1, KIFC3, NYX, PPP1R2C, SYCP1, XCR1, ZMYM2, LGALS9C, TTLL7, NFATC4, NACAD, DDX51, IFI44, HES2, MYH15, MMP15, FZD7,
PLCG2, OSBP2, CCDC57, NCOR2, ATP8B3, MPV17L-BMERB1, PTPRS, LOC124903372, PAX9, TCERG1, VPS53, ERCC2, COL18A1, KCNK7, SLCO1A2, KCNH1, ATAD5, MS4A5, MMP27, PTGER1, ST7L, CAPNS1, ANKRD7, MARK2, ATP1B4,
DNM2, QPCTL, BUB1B-PAK6, FAM20B, IGFBP3, ZNF215, SIGLEC15, PLEKHG5, SCRN3, TRPM6, PHLDB1, CRKL, PANK4, POM121, CCKAR, WNT1, NHLH1, ATP13A1, ZNHIT2, ZNF185, VAV1, GRAPL, IFNA6, LRCH4, LMTK2,
NPBWR2, IQSEC3, DCAF13, GTF2IRD2B, LYL1, CUBN, ABCC1, DLX6, CORO2B, HOXA3, GABRB3, BRWD1, FAM153A, KNL1, CNGB1, LY6E, ARID1A, PRKN, ZBTB25, MNX1, LILRA5, DOCK9, ARMCX4, WNT7B, CCDC82,
CACNA2D3, PSRC1, CRYBA2, AGBL2, CNTNAP1, IRAK4, RGSL1, DYSF, HIP1R, EHD1, RTL10, ZBP1, PBLD, DLK2, GRM2, MAFK, BICD1, VAV3, TRMT9B, GPD1, HSD17B3, ZNF343, STYK1, MLLT1, KIAA1614,
ST8SIA3, JAK3, FGF18, SCHIP1, MYCT1, RSAD2, OR2F2, SLC26A4, AVPR1A, VARS1, CCDC87, PPIL6, USH2A, PRDM5, EVL, FOXP3, SSX3, CDY1, MRPL19, KCNJ9, ZBTB40, CEBPE, ATP11B, SH2B1, PLD3,
FRMD4B, CBFA2T2, ADIPOQ, PRAMEF10, ZNF362, AKAP4, PTCD2, KRT32, ASB1, TPPP, ADA2, EDIL3, KCNJ5, GABRG3, IQCC, PRH1-TAS2R14, MED9, SKI, C5AR2, ZNF286A, RABEP2, EHD3, KIF25, CDC14A, ADO,
IL18BP, TGFB2, SVEP1, LY86, DHRS12, NGRN, FAM204A, AIPL1, TRIM62, HROB, SLC9A3, OMP, CSNK1G1, SLC15A2, HIC1, ALKBH4, OPRD1, GABRD, GJA9, ZKSCAN7, EYA3, FZD8, DRC8, PCDH9, LAMA5,
KIF24, GABRQ, TLR6, BMP8B, HDAC7, NPFF, NFIA, LGALS12, ABCA2, PIP5K1C, KRT7, TMEM121, MYOD1, H2BC21, DIRAS2, DNAAF8, DNASE1L2, PHYHIP, N4BP3, ADRA1D, DOCK10, BFSP1, TBC1D3G, ST20-MTHFS, SYNJ2,
ZNF75D, SV2B, G6PC2, ANKFY1, BFSP2, PKN1, ALS2CL, HAND2, ABCB9, HPCAL4, CACNG1, CYSLTR1, HMX1, CCN4, MDM2, SLC35F6, DEPTOR, GIT1, IL21, SRC, RNF32, SNTG2, CACNA1A, KCND3, GNB3

Decreased expression (1000):
ITGAE ZW10 SLC35F2 DPH2 MRPS2 MAPKAPK5 MRPS16 ZMIZ1 ICAM3 HSD17B11 GOLT1B RPIA B4GAT1 SLC7A5 PIK3R4 PTPN1 PGM1 HAX1 CNDP2 ARID5B TRIB3 FBXL12 CDKN1B SLC35B1 CPSF4
LBR TUBB6 PCBD1 SMARCD2 ENOPH1 PGAM4 KDM3A ISOC1 AGL COG2 DERA CD320 LAP3 ARFIP2 DECR1 STUB1 HAT1 APH1A WASHC5 KHDC4 STIMATE NDUFAF4 TCEAL4 DCK NIT1
BLCAP TENT4A MRPL9 USP39 FBXO7 HMG20B NCK2 CHEK1 CRYBG1 SUPV3L1 POLE2 ICE1 NLRP2B COG7 PARG PLCB3 GAA TMEM50A RFNG UNG MYC SNRNP25 SYNGAP1 CETN3 CCNH
NCAPD2 APOB PWP1 TSR3 NCK1 MAPK13 STK25 CDC20 AURKB NDUFA9 CCT3 LAMTOR2 CIAPIN1 PCCB CCNB1 UCK2 PCNA MTX1 HMGCS1 FHL2 TOMM70 MRPL4 DUSP14 HSPB1 RBM6
ERH ARID4B TNFRSF21 GABPB1 NUCKS1 RPP30 TXLNA CTTN ETHE1 PHKB THAP11 BNIP3L TES SUPT4H1 ZNF274 MYBL2 ZFP36 METTL9 BAX ACLY SLC66A2 HMOX1 ILF2 MTCH1 USP1
HEATR1 ETFA COG4 PSMD7 HSPE1 CFAP20 RECQL LRRC40 NUP54 DUSP11 RPS19 MKNK1 MAP2K1 CCDC59 KARS1 HDAC2 DEXI UTP18 TRAPPC4 ALDOC LAPTM4A ACOT9 MAIP1 SMNDC1 IER5
ZCCHC8 RTCB MRPS7 LRRC42 PLOD3 CTNNAL1 TIPARP NFKBIA SLC25A32 GINS2 DEK NAGPA CIAO2B GABARAPL2 HRAS CHPT1 YIF1A TUBG1 FDFT1 ARPC2 PTPRK CMC2 MZT2A FOSL1 PSMB8
NIPSNAP1 GOT2 CDC25B TRAPPC3 MCM10 CDC45 NARS1 BCL7B CASC3 GSTM2 EIF4EBP1 TRIB1 APRT MAGOHB PPIP5K2 FAT1 PHB1 PROS1 MTFR1 DNAJA3 JMJD6 MRPL11 USP14 MRPL58 CLPX
SH3D19 GATC RAD54L PEX11B ACY1 TIMM9 PEA15 STAP2 TACO1 TRAP1 BUB1B VPS35 INTS3 PSMF1 SRFBP1 ARPP19 ATOX1 SART3 HERPUD1 DTYMK HTRA2 FADD PEBP1 COMMD9 SF3B4
MALT1 A2M IFRD2 SLC39A1 PEX19 CD99 GPR143 RNASE7 RUSC1 ATF6 BRD7 CDCA3 STMN1 APOH TMEM208 PDSS1 SOAT2 PPP4C ALG8 P4HA1 SF3A3 RETREG3 STOML2 DFFA TSEN2
KRT1 MRPL46 SPRING1 DPYSL2 UBE2NL TMEM109 LSM5 GFUS RAB7A APOC3 NUP85 GUK1 ELAVL1 TMED9 PHB2 HACD2 S100A10 AK6 COQ9 ABCF3 PPIH NUP62 XRCC6 PPP1CC PPIB
SNRPA CNBP ASCC3 VMP1 NME4 NIT2 NOL11 CALM3 CMPK1 GTPBP8 RABEPK NAE1 APOA2 MEA1 HS2ST1 CSNK2B EIF4EBP3 DLGAP3 EIF2D TAF11 FAH GLO1 SMC3 SPCS1 MRPL16
PABPC3 MAGI1 METRN TUBB2A EIF2B3 EXOSC8 CKS1B YBX3 SDHC MOK DNAJC9 ISCU COX6A1 VPS72 MRPS22 TMEM106C DCAF6 CLNS1A TSPAN6 RAN MTHFD2 IFRD1 PSME1 RPL29 ZMPSTE24
PLEKHA5 FERMT1 CAMLG FGG PCNP CD3D SEC61A1 SOWAHC AHSG TTLL12 RPP40 RCN1 MEX3D TBX2 PRDX4 BLVRA RPLP0 PSMB2 STAM TM9SF2 RHOC PTCD3 SCCPDH DLST SLC39A7
MED28 TMEM33 CLTC PSMA3 TIPIN C5 RWDD3 NCAPH BNIP3 PSMB3 CCNC CDCA8 SNRPC DHRS7 PNPO MYDGF SAP30BP HEXB PSMG1 AKR7A2 ACSS3 TRIP13 PDZD2 REXO2 ATG101
PLSCR1 PSMD3 AHSA1 ATF4 TIMM23 TBC1D16 TFG COMMD1 NAT10 LRPAP1 HEBP1 SNX10 G3BP1 TMSB10 TUBB4B PLS3 IL32 ANTKMT KIF2A RPS2 FOXM1 ATF3 HEATR3 SRSF9 CDC42SE1
ACAA1 UBA5 ATP2C1 CCT6A ITIH2 ABCE1 IFNGR1 PTDSS1 PHF21A NUP37 OIP5 ZNF706 TSEN34 RAB5IF NACC2 WBP11 DNAJC7 ROBO1 SLC2A3 PPIC PSMD12 VTA1 CDC123 METTL22 UBAC1
CDYL DDX50 PSMB4 CD2AP TFRC CPB2 CLK3 PDS5A CCT5 DUT VPS4A FOXJ2 NDC1 EIF4A3 SMYD5 THAP12 UQCR11 TBC1D4 DYNC1I2 SLC5A6 FBXL4 MTERF3 WIPF2 PLGRKT COPS5
RPL23A DHX15 RPLP2 PEF1 UBL5 MAGED4B MSMO1 HCCS TOMM6 RAD51AP1 CLPP UBE2K IQCB1 S100A4 RPS23 RPP38 ATP5MC3 POLR2H MANF MEAF6 YARS1 HAGH LSM1 DNAJA2 TMED3
GPN3 BECN1 KIF2C CKAP5 ST13 SMURF2 VPS26A HIRA MRPL24 KPNB1 TNKS2 COX7A2 PSMG2 CHD1 DDX47 PSMC4 MINPP1 RAB13 UBE2A ABI1 RALGDS WASHC4 COPG1 GYG1 PMF1-BGLAP
XPO4 GATAD2A POLR3K GAB2 VAT1 ALDH9A1 NUP205 CAPZB MTHFD1 POLR1A CDC73 RPS18 SKIC8 TNIP2 NMT1 CLIP1 PSMD9 RPL13A SAE1 SCML2 PCID2 UROS CERS2 GRPEL1 CERS6
CHCHD3 SLC39A6 MREG PSMA4 OGFOD1 RYK UGDH RPL7A WIPI1 NCKAP1 TPI1 OSER1 ALDH7A1 IST1 MLF2 POMP EMC8 TNFAIP3 SNRPA1 DHRS11 DNAJC13 IDE SNRPF PAF1 PSMB6
VKORC1 PSMA5 DARS1 NDUFA7 NOP16 NQO2 TTK CBX3 GOLGB1 DCP1A DHX40 PNO1 AP1S1 TMED10 SNX4 RNPS1 HSP90AA1 MRPS18A NT5DC2 VPS45 CCL20 TARBP1 RHBDF1 NDUFS2 IARS2
DUS1L SUB1 PCDH8 UTP11 PMPCA MRTO4 NECAP2 CEBPZ RPL19 RIC8A EIF1 ADIPOR1 TUBB2B SF3A1 ASF1A SEC13 MTMR4 ENY2 RNF4 SDHD ARF4 QTRT1 AGMAT LRRC59 CYFIP1
ARG2 PRDX1 CDK1 PIK3C2A GAMT STK16 TFPT C1QB SLC6A8 LDHA MLEC POP7 RPS12 UQCRH CENPX CCL15 TNFRSF1A COA4 TCEA2 PMVK NDUFS6 NEK7 RPS17 ENTPD6 RRAGA
MPHOSPH6 IDI1 POLA2 TXNDC5 XPNPEP1 RPAIN GGCT CTSL COASY ACOT2 FAF1 BYSL TUBA1B CRTAP XPO1 MRPL3 RAB11A RNF5 TXNL1 PPP2R5E TMA7 LONP1 CBX1 TXN2 SEC24B
SIAH1 GNL3 ACOX2 RLIM SAP30 RPS10 MRPL12 NENF SLC25A3 MPST TMEM38B CDK2AP1 AKTIP MTCH2 RPS6 HMGN4 MCM5 RARS1 NTHL1 HDAC3 RPL30 ESYT1 HPS6 SEPTIN10 FILIP1L
RTCA SSR2 PLPBP TGFBR3 RNMT AP1G1 SAMM50 MMP24-AS1-EDEM2 NAP1L4 RPS24 NSG1 GOLGA3 CEBPB APOA1 PRCC ASCC2 NUP155 SMG8 GTPBP6 SNRPB IFT25 HSPA14 SERPINF1 EDNRB IMPA1
NSMCE4A RMDN3 POP5 NUDT21 APEH CALCOCO2 RLF P2RX5 MTX2 NELFE RAD23B CD226 PLIN2 SEC61B TMEM186 UCHL5 SHMT2 GLRX MORF4L1 NME1 YARS2 CLTB SEH1L RFC2 H1-0
ARHGAP9 GNG5 HSD17B10 YEATS4 UQCRC1 NDUFC2 CARM1 UQCR10 RPL10A GOLGA4 ETFB NFIL3 CAP1 RPS5 DDAH2 HARS1 TCP1 GHITM IER3 UQCRQ ALDH18A1 SLC20A1 MYH10 ITGB1BP1 NDUFB4
RPL41 PRPF31 PSMC3IP FGA ZMAT5 FN3KRP UQCRFS1 SNRPD3 PAEP TMEM14A CASP8AP2 RFC5 RPLP1 POLR2G AMACR PDIA5 RPL37 UBR5 SPG21 B4GALT3 RGS2 CYB5R1 PSMA6 CTBP1 CKLF-CMTM1
GAPDH CEMIP2 ECI2 MRPL17 P4HA2 TMEM39A FKBP10 USP9X MYL12B ACAP2 MICA STX4 CDC50A SNX3 GID8 NETO2 KLHDC2 SAC3D1 POLD1 NFS1 RPL39 WDR82 CTNNBL1 SNRPE AIMP1
SMAP1 KDSR AHCYL1 DDIT4 RPS4X CHMP1A CCNG1 WAPL THOC7 PARP2 SLC2A14 RAB5C WEE1 YWHAH LOC124905557 GLTP DBNDD2 GNA15 PLEKHJ1 ACTR6 UQCRC2 POLDIP2 RPS16 KIFBP TPT1
EDF1 ENTREP3 DHX35 CTSH ATP5F1A MMS19 TRPV2 VOPP1 SLC25A40 RASSF1 KIN MAP2K5 NPTN SUCLG2 KPNA2 TBCA HNRNPAB WDR70 NDUFS3 IBTK NUPR1 RIOK2 HSDL2 HINFP BCKDK
TWF2 MSTO1 SNF8 HSPA9 GARS1 ORC4 LSM8 FABP1 VSIG4 TOM1L1 TOP2A OLFML3 SNX11 ANAPC1 RABGGTB RBM4 SUCO GUF1 CD59 HMMR NELFB JTB AHCTF1 FDXR APOE
TYK2 ANXA6 DERL2 NEDD4L ZWINT TIMM44 CSNK1E KIF11 EXT2 SMARCE1 NDUFS5 TCTA ECD SARS1 PIGG BFAR SEC16A RPA3 CAPZA1 HECTD3 CIB1 TUBA1A NUP153 NDUFS8 RPL32
TOP1 MTRR DHFR PSMC5 JMJD4 PXMP2 UBE3C RABL6 TDP2 PAM16 ATAD2 HPGDS DBR1 RPN2 PMM1 PRPSAP1 EIF2S1 UBC CTSZ SRD5A1 SIGMAR1 PPP1R14B PHIP ZWILCH BABAM1
TCTN2 MAD2L1BP BMS1 RBM7 TBC1D31 ACOT7 FLOT1 CTNNB1 SLC25A6 PCLAF LAS1L GTF2E1 ARPC3 CALU JPT1 DSCC1 SLC61A1 RPS3A NECAP1 DROSHA COA3 CORO1A KANSL1 FARP1 DHCR7
CDK2 HTRA1 MTTP EIF3I PCDH17 LMNB1 BSDC1 TIMM10 SEC61G ITGAV RPL27A TYRP1 WDR43 GATB PPP1R11 ORM2 LPGAT1 GINS3 RAB35 DDX5 SRRD MDH2 CCDC86 CXCL14 ARHGAP32
MSRA SERPINA1 PPP1R3C TARS2 CCNA2 PECR NCAPG2 POLE NOLC1 NHP2 MRPL13 CTSC AURKA OSTM1 COPS8 YRDC ERLIN2 RBMX ABCC2 TEAD3 CCT4 RPL27 MACROD1 RPS13 LYZ
